Organism: Homo sapiens
Source: Enrichr library LINCS L1000 Chem Pert
Set type: genes differentially expressed after treatment with a drug or compound
Resource: https://clue.io/

Up-regulated or higher (54):
DYNC1LI2 MTMR7 MOCS2 CAD NDUFS3 CDC40 FBLN2 IMPDH1 CMAS CACNB2 BICD2 TRIM38 ECEL1 NR3C1 ATG9A RREB1 SLC1A4 HSPA13 ISL1 ARHGAP32 ATRAID CLCNKB CEP57 EIF5A NUP214
FPGS OXA1L NBR1 RGS9 IMPG1 ABCA1 CREB3L1 SDHB DCAF11 CFAP68 ARHGAP33 LPAR2 INF2 ABAT GNA11 CLOCK CD40 NPRL3 RPA1 ITFG1 CCHCR1 RFC5 CUL4B ZNF862 CDK10
HBB IGF1R MEIS3P1 MAPRE3

Down-regulated or lower (41):
- ALG8 (ALG8 alpha-1,3-glucosyltransferase)
- CHI3L1 (chitinase 3 like 1)
- CYP1A1 (cytochrome P450 family 1 subfamily A member 1)
- CCL19 (C-C motif chemokine ligand 19)
- CEBPD (CCAAT enhancer binding protein delta)
- CHD8 (chromodomain helicase DNA binding protein 8)
- SASH3 (SAM and SH3 domain containing 3)
- HADHA (hydroxyacyl-CoA dehydrogenase trifunctional multienzyme complex subunit alpha)
- C6orf62 (chromosome 6 open reading frame 62)
- CETN3 (centrin 3)
- CCND3 (cyclin D3)
- SLC5A6 (solute carrier family 5 member 6)
- EIF4B (eukaryotic translation initiation factor 4B)
- CST6 (cystatin E/M)
- CEP85 (centrosomal protein 85)
- ADCY2 (adenylate cyclase 2)
- AZI2 (5-azacytidine induced 2)
- ADCK2 (aarF domain containing kinase 2)
- GAR1 (GAR1 ribonucleoprotein)
- BTBD7 (BTB domain containing 7)
- CACNB1 (calcium voltage-gated channel auxiliary subunit beta 1)
- MACF1 (microtubule actin crosslinking factor 1)
- ARHGAP25 (Rho GTPase activating protein 25)
- H4C4 (H4 clustered histone 4)
- AAK1 (AP2 associated kinase 1)
- GNA11 (G protein subunit alpha 11)
- FMO2 (flavin containing dimethylaniline monoxygenase 2)
- CRB1 (crumbs cell polarity complex component 1)
- HESX1 (HESX homeobox 1)
- CDC14B (cell division cycle 14B)
- ATF4 (activating transcription factor 4)
- BAHD1 (bromo adjacent homology domain containing 1)
- DTNB (dystrobrevin beta)
- HSD17B12 (hydroxysteroid 17-beta dehydrogenase 12)
- DNTTIP2 (deoxynucleotidyltransferase terminal interacting protein 2)
- GP2 (glycoprotein 2)
- HDLBP (high density lipoprotein binding protein)
- BLOC1S1 (biogenesis of lysosomal organelles complex 1 subunit 1)
- HADHB (hydroxyacyl-CoA dehydrogenase trifunctional multienzyme complex subunit beta)
- DNAJC4 (DnaJ heat shock protein family (Hsp40) member C4)
- ATP2A3 (ATPase sarcoplasmic/endoplasmic reticulum Ca2+ transporting 3)

Set: CPC019 HEPG2 6H-BRD-K60772276-10.0
